LJP005 BT20 3H-mitoxantrone-0.04
Homo sapiens, Enrichr library LINCS L1000 Chem Pert

Set type: genes differentially expressed after treatment with a drug or compound
Resource: https://clue.io/

Up-regulated or higher (37):
SERPINE2, RRAGD, CXCL8, SCGB2A1, SLC1A1, PPP1R3C, POU2AF1, HBB, S100A4, ABAT, ITM2C, APOA1, SERPINA1, CCND2, CRYAB, FHL1, TCN1, IGHM, FEZ1, DUSP3, MAMLD1, VAV3, SLC35D1, BHLHE41, PDGFRA,
RGS2, IL6, CLIC5, JCHAIN, SCGB2A2, TPD52L1, CD36, TNC, CELSR2, CXADR, SATB2, NT5E

Down-regulated or lower (23):
- ALDH7A1 (aldehyde dehydrogenase 7 family member A1)
- CEP15 (centrosomal protein 15)
- CXCL14 (C-X-C motif chemokine ligand 14)
- CYP2B7P (cytochrome P450 family 2 subfamily B member 7, pseudogene)
- DACH1 (dachshund family transcription factor 1)
- EIF5A (eukaryotic translation initiation factor 5A)
- EPS8 (EGFR pathway substrate 8, signaling adaptor)
- FIS1 (fission, mitochondrial 1)
- FOLR1 (folate receptor alpha)
- GPRC5B (G protein-coupled receptor class C group 5 member B)
- KLF7 (KLF transcription factor 7)
- LMO3 (LIM domain only 3)
- MTUS1 (microtubule associated scaffold protein 1)
- PAN2 (poly(A) specific ribonuclease subunit PAN2)
- RNF167 (ring finger protein 167)
- RUFY3 (RUN and FYVE domain containing 3)
- SHB (SH2 domain containing adaptor protein B)
- SLC25A14 (solute carrier family 25 member 14)
- TAGLN2 (transgelin 2)
- TARP (TCR gamma alternate reading frame protein)
- TFAP2B (transcription factor AP-2 beta)
- TKT (transketolase)
- ZNF721 (zinc finger protein 721)
